Set: CPC013 HEPG2 6H-BRD-K05104363-10.0
Species: Homo sapiens
Database: Enrichr library LINCS L1000 Chem Pert
Set type: genes differentially expressed after treatment with a drug or compound
Resource: https://clue.io/

Up-regulated or higher (30):
ADH5, AP3B1, ASGR2, ATF7IP, C6orf62, CALU, CCNB2, CDK1, COCH, COX7A2, COX7C, CPA2, DDB2, ELK1, FZD9, GRWD1, H1-10, HS3ST3A1, HSPA13, HTR3A, IMPG1, KDM4A, KIFC3, NOX4, PRRC2C,
RNF19A, RPAIN, TIPARP, TP53BP1, ZWILCH

Down-regulated or lower (68):
- ACTL8 (actin like 8)
- ADAMTS7 (ADAM metallopeptidase with thrombospondin type 1 motif 7)
- AOX1 (aldehyde oxidase 1)
- AQP1 (aquaporin 1 (Colton blood group))
- ARF4 (ARF GTPase 4)
- ARHGAP25 (Rho GTPase activating protein 25)
- ARHGAP33 (Rho GTPase activating protein 33)
- ARMC9 (armadillo repeat containing 9)
- ATP2B1 (ATPase plasma membrane Ca2+ transporting 1)
- ATP5PD (ATP synthase peripheral stalk subunit d)
- ATXN10 (ataxin 10)
- ATXN7L1 (ataxin 7 like 1)
- AURKA (aurora kinase A)
- BAHCC1 (BAH domain and coiled-coil containing 1)
- BAIAP2 (BAR/IMD domain containing adaptor protein 2)
- BBIP1 (BBSome interacting protein 1)
- BCR (BCR activator of RhoGEF and GTPase)
- BMAL1 (basic helix-loop-helix ARNT like 1)
- C2 (complement C2)
- CA4 (carbonic anhydrase 4)
- CACNB1 (calcium voltage-gated channel auxiliary subunit beta 1)
- CAPN10 (calpain 10)
- CARD10 (caspase recruitment domain family member 10)
- CARMIL1 (capping protein regulator and myosin 1 linker 1)
- CCDC144A (coiled-coil domain containing 144A)
- CCL18 (C-C motif chemokine ligand 18)
- CCL5 (C-C motif chemokine ligand 5)
- CDC14B (cell division cycle 14B)
- CDC40 (cell division cycle 40)
- CEP85 (centrosomal protein 85)
- CHMP6 (charged multivesicular body protein 6)
- CHN2 (chimerin 2)
- CITED2 (Cbp/p300 interacting transactivator with ED-rich tail 2)
- CYP2A7 (cytochrome P450 family 2 subfamily A member 7)
- DDIT4 (DNA damage inducible transcript 4)
- DENR (density regulated re-initiation and release factor)
- DHRS7 (dehydrogenase/reductase 7)
- DKK3 (dickkopf Wnt signaling pathway inhibitor 3)
- DPF2 (double PHD fingers 2)
- DR1 (down-regulator of transcription 1)
- EED (embryonic ectoderm development)
- EHMT1 (euchromatic histone lysine methyltransferase 1)
- EIF2B3 (eukaryotic translation initiation factor 2B subunit gamma)
- FAM149B1 (family with sequence similarity 149 member B1)
- FMO2 (flavin containing dimethylaniline monoxygenase 2)
- HAGH (hydroxyacylglutathione hydrolase)
- HBB (hemoglobin subunit beta)
- HCN2 (hyperpolarization activated cyclic nucleotide gated potassium and sodium channel 2)
- HDAC6 (histone deacetylase 6)
- JPT2 (Jupiter microtubule associated homolog 2)
- LAMP5 (lysosome associated membrane protein 5)
- LPGAT1 (lysophosphatidylglycerol acyltransferase 1)
- LSM14A (LSM14A mRNA processing body assembly factor)
- PAX8 (paired box 8)
- PLS1 (plastin 1)
- PSMD10 (proteasome 26S subunit, non-ATPase 10)
- RFX5 (regulatory factor X5)
- SGCB (sarcoglycan beta)
- SH3BP5 (SH3 domain binding protein 5)
- SLC5A6 (solute carrier family 5 member 6)
- SMNDC1 (survival motor neuron domain containing 1)
- SOX11 (SRY-box transcription factor 11)
- SPAG7 (sperm associated antigen 7)
- URI1 (URI1 prefoldin like chaperone)
- YJU2 (YJU2 splicing factor homolog)
- ZNF839 (zinc finger protein 839)
- ZNHIT2 (zinc finger HIT-type containing 2)
- ZSCAN12 (zinc finger and SCAN domain containing 12)
